Set: Bimiralisib_NCI-H596
Species: Homo sapiens
Database: Harmonizome dataset Tahoe Therapeutics Tahoe 100M Perturbation Atlas
Description: Bimiralisib perturbation in NCI-H596 cell line (Tahoe Therapeutics)
Set type: drug perturbation
Association: gene-drug perturbation associations by differential expression of gene following drug perturbation
Measurement: gene expression by RNA-seq

Increased expression (54):
PLOD2, TPT1, RPS6, RPL37, EXT1, BRD2, MT2A, RPL17-C18orf32, RPL37A, RPL7, HSP90B1, RPS23, SOX4, RPL31, RPS21, RPL23, AKAP12, RPL5, PTMA, DST, ANKRD17, FTL, RPLP0, GAPDH, HNRNPU,
RPS24, SLC38A1, SAMD4A, MYCBP2, NDRG1, HSP90AA1, ARID1B, PABPC1, YAP1, RPS19, WSB1, TAS2R14, NAP1L1, STC1, ARIH1, TRIO, KMT2C, ACTG1, LIMS1, PRRC2C, JMJD1C, CD44, RACK1, EFNA5, LDHA,
VCL, PSD3, INHBA, PITPNC1

Decreased expression (56):
ERO1A, PDE10A, PKM, OSMR, AHNAK, RPL11, CCNI, PDE4D, AGAP1, CDH13, BRIP1, PRELID2, TMSB10, RBPJ, NF1, SPTBN1, NFAT5, MDM2, HSPA5, MAP1B, ASPH, FN1, MYOF, CD55, GBE1,
ZBTB20, ESYT2, MAML3, NAV1, NALF1, PDE3A, MAP4, MYO1E, DPP10, RPS8, P4HA1, MMAB, HMGA2, IGFBP3, LRRFIP1, ENO1, COL6A1, HSP90AB1, PGK1, THSD4, COL6A3, FNDC3B, KCNQ5, EGFR, ITGA2,
B2M, IMMP2L, P4HB, VIM, RABGEF1, MED13L
